Organism: Homo sapiens
Source: Enrichr library L1000 Kinase and GPCR Perturbations
Set type: genes differentially expressed after knockdown, knockout, mutation or overexpression of the named gene
Resource: https://clue.io/

Up-regulated or higher (300):
PDHX, C9ORF38, ZNF274, CTNS, ZNF362, MAGEA8, SGSH, GPR173, PEPD, SNRPA, CCDC28A, PRKCD, LRP2BP, IL17A, ZMYM2, TBC1D8, GFRA2, MYEF2, CPT2, TCEAL4, KDM8, PRKN, LDAH, SYCE1L, ATP6V1E1,
SLC35D2, SCAPER, ZNF331, PBOV1, PRO2964, FAU, TNC, NR2E3, GLCE, PAX2, TGS1, RTP4, THNSL2, C5AR2, POU2F1, CD2BP2, ZNF484, TAF10, PIBF1, CIITA, OR2J3, MRPS30, ARHGEF2, LCP2, COL4A3,
NOL12, PLEKHM1, SLC22A14, NFATC1, PROS1, ZNF354A, UCKL1, ZNF136, IDH3G, CDK11A, LOC257152, MACF1, SUGP1, GJA8, PACS2, ZNF334, INTS15, SIKE1, SERPINA7, E4F1, PSORS1C1, CC2D2B, SI, ZFP2, ZBTB44,
GDF10, DESI1, SEC63, RAD52, PAFAH1B2, FLJ11292, SHLD2, USP29, MDM2, CTNNAL1, SPANXC, ZNF12, IFNA5, IL2, ISG20L2, SLC25A30, EPB41L5, PCDHA5, LCMT2, DMC1, MED17, TECTA, NOP10, KLHL9, GAS6,
EVL, UPP1, FSHR, NPIPB3, CLUL1, CYP2C8, BCL2L13, GLRA1, HTR1B, ZNF214, CHAT, ACTR3B, CYSLTR1, KIAA0753, ATP6V1G1, SPRYD7, FBXL2, ANKRD36BP2, N4BP2L1, DNAJC17, KLF12, PLCL2, COL11A2, LAMTOR3, OR2W1,
GM2A, KXD1, RNF125, HCRTR1, PPIEL, ATP6V1D, RHPN1-AS1, TBC1D22A, LOC100505960, SLC13A1, LIN28A, CHD2, HMGCL, CCDC90B, SERPINC1, FIS1, CETN3, TMEM134, CHST4, GJA9, GLRA3, H2BC17, ERV3-2, MORC1, LOC100506571,
BTBD7, BRF1, EXO5, SLTM, SSUH2, MBTD1, AKR1C4, NYX, CFAP46, SNX29, PHF20, CCN6, PRKAG2, TRAV8-3, VGLL3, MAP7, MFN1, DNASE1L1, TEX41, TOP6BL, PCDHA6, MTRF1, HRH4, TFDP3, RXRG,
MTRF1L, CDADC1, ACVR2A, APOC3, PSMD9, BMP2K, CYBC1, TEP1, HFE, MMRN2, CEBPD, ZNF804A, FAABTP, ZNF493, ZNF268, CCR2, SQOR, LOC100127972, EOLA2, PLG, BEST1, NABP1, CASS4, LRIT1, SNX13,
PURG, CCDC198, VAV3, ADCY6, EPB41L4A-DT, SNAP23, C11ORF48, SNX19, RPA4, TIMM8B, ZNF174, FLJ21369, KRTAP2-4, MAPKBP1, KCNJ5, ZNF675, ATPAF2, GCNT4, EFR3A, MTNR1B, ELAC1, IL33R, WDR5B, GP5, OLAH,
ZMYM6, IL3, ADTRP, LHCGR, H2AC16, PSAP, WNK1, PABPN1, XIAP, PRPF18, CPQ, PF4V1, ZNF254, OTUD4, TNFRSF14, H3C1, SGCD, WLS, SPATA7, IL13RA2, SULT2A1, BCO1, EFNA5, INPP4B, NPPC,
UBR2, DPPA4, BPTF, VAC14, DOP1A, DPEP3, ECHDC3, EDA, FASN, SLC22A11, ALX4, LRRC49, EIF2B4, ADAM12, SLCO1A2, HEMK1, EFNA2, RAB30, CEP290, EIF2B2, PNISR, LOC100127886, DDR1-DT, DNASE1, PRPH2,
GLO1, DCAF1, EPAS1, LOC100093698, KCNK12, ARMC9, ELOA2, IFNA2, CNTN5, NOVA2, CNPY3, DNAL4, IFT38, HSD17B14, MMRN1, FOXO3, HNRNPM, GTPBP10, TBL1Y, ZNF117, SPART, NPVF, MC2R, AFDN, ADH6

Down-regulated or lower (300):
ABCG4, ADAMTS8, ADAMTSL2, ADGRB1, ADRA1A, AGAP2, AGTPBP1, AGXT, ANKRD26, ANKRD34C, ANKZF1, ANP32B, APOO, APPBP2, ARF6, ARFIP1, ARHGAP1, ARSF, ASIC2, ASMTL-AS1, ATAD2B, ATXN1, BAZ2A, BDH1, BRD3OS,
BUB1, C14ORF56, C16orf95, C2orf72, C3AR1, CADM3, CAND1, CANX, CBX2, CDH10, CDH22, CDK3, CDK6, CDX4, CEND1, CHIA, CIZ1, CKAP5, CLPP, COASY, COMT, COPS7B, COPS8, COQ8A, COX11,
COX6B1, CPAP, CPLANE2, CSK, CSNK1A1, CTCF, CYP2D6, DAPK3, DLK2, DLX6, DUS2, ECH1, ELK1, ENSA, EPHB4, EPRS1, EVI5, FAM107A, FAM76A, FBXO40, FCAR, FCN2, FETUB, FGD1, FGF23,
FNDC11, FOSL1, FOXRED2, FRS2, FURIN, GABARAPL2, GABRA1, GID8, GNAO1, GORASP1, GP2, GPR32, GPR75, GPT, GRIA3, GRIN2B, GRM1, GRM5, GTF3C4, H2AC4, H2AZ2, HCAR3, HDAC6, HES2, HKDC1,
HNF1A, HNF4A, HS2ST1, HSDL2, HSPG2, HYDIN, ICMT, ID2B, IFT46, IL5RA, INPP5J, INSL3, INTS14, IPPK, ITGAE, ITGB5, KANK3, KBTBD4, KCMF1, KCNC4, KCNJ9, KDM3B, KIF1A, KIFC3, KLF17P1,
KLK15, KRT19P2, KRT8, KRT83, KRTAP5-8, LBR, LILRA6, LIMK1, LIMK2, LMTK2, LOC100129648, LOC100130741, LPA, MAN2B2, MAPT, MAST2, MATR3, MCCC2, MFAP3, MLLT11, MOBP, MPC2, MPZL1, MRPL23, MRPL58,
MSH6, MSX1, MT4, MTCH2, MUC8, MYCNOS, N4BP3, NCR3, NDUFC2, NDUFS1, NDUFS7, NELFB, NEURL1, NFS1, NOS1AP, NPAS3, NPM3, NR1H2, NR2F6, NUCKS1, NUP210, OGFR, OMG, OR1D2, OR5I1,
PABPC1, PAK2, PCDHB11, PCMT1, PDCD1, PDIA5, PHEX, PHF2, PI4KB, PIK3C2G, PIN1P1, PKNOX1, PLCG1, PLEKHB1, PMP2, PNLIPRP1, POFUT1, POLA2, POLR2B, POLR2D, PPID, PPP1R15A, PRKAR1B, PRLH, PRPF38B,
PSMD1, PSPN, PURA, PVR, RAD51D, RANBP2, RAPGEFL1, RBM12, RELB, RFC2, RGS11, RIN2, RITA1, RLIG1, RPL32, RPL36AL, RPL6, RPLP1, RPS10, RPS23, SAP30L-AS1, SARDH, SCAMP5, SCAND2P, SCN1A,
SCN5A, SEMA6B, SETD5, SF3B3, SFXN1, SHANK2, SLC13A2, SLC16A4, SLC22A13, SLC25A12, SLC38A3, SLC6A6, SLC6A7, SMARCA2, SMIM8, SMPD3, SMYD5, SNF8, SNRNP25, SNTB2, SOAT2, SORBS3, SOX30, SP2, SPCS1,
SPHK2, SPRED2, STAT5B, STAU1, STOML2, TACO1, TADA2A, TAGLN3, TARDBP, TAS2R13, TATDN2, TBC1D1, TBC1D2, TCEAL2, TDP1, TEX261, TGM1, TIMELESS, TIMP4, TMEM109, TMEM260, TMF1, TMPRSS11D, TPM1, TRBV10-2,
TRMT5, TSN, TTYH1, UBR4, UBXN4, UNC119, UQCRC1, USP22, USP7, VAPB, VDAC3, VEGFD, VENTX, WASHC3, WDR43, WDR6, WSCD2, ZBTB7B, ZFP37, ZFR2, ZHX3, ZNF510, ZNF592, ZNF639, ZNHIT6

Gene list: GPR119 knockdown 96h MCF7
